Gene set: Targeting Evasion Antiangiogenic Therapy GSE80436 2
Species: Mus musculus
Database: Enrichr library RNAseq Automatic GEO Signatures Mouse
Study: GSE80436
Set type: genes differentially expressed between conditions of a GEO RNA-seq study

Up-regulated or higher (250):
Gca, Krt19, Amy2a4, Twnk, Muc1, Ccdc107, Try5, Ppp1r26, Amy2a3, Krt20, Lgals8, Llgl2, Slc22a23, Txlng, Ltk, Dcaf12l1, Lzts2, Crebl2, Amy2a2, Fam114a1, Gnmt, Pigr, Ccdc66, Phf2, Pcmtd1,
Hdac5, Cobll1, Gm3005, Elovl7, Kl, Cracdl, B4galnt4, Slc22a21, Tmem231, Sugct, Abhd3, Lhx6, Mat2b, Klhl38, Slc41a1, Cpb1, Ero1a, Bcas3, Sox9, Ppm1h, Jade3, Prss2, Rhbdl3, Aopep, TMEM28,
Lrp3, Slc27a1, Megf8, Fbxo32, Zfp105, N4bp2l1, Cela2a, Hemgn, Jade2, Zscan29, Myo6, Klk1b4, Cpa1, Try10, Habp4, Fhip2b, Micall1, Egln1, Atg13, Grhpr, Pan3, Mbd5, Tmed6, Hmgcs2, Ccdc162,
Ppt2, Pfkl, Fam117a, Stx16, Ccpg1, Zhx2, Cux2, Aicda, Hsd17b13, Mllt6, Cabp2, Erp27, Nbea, Rgmb, Dennd2b, Cacfd1, Magee1, Klk1b11, Znrf2, C2cd2l, Sbds, Prps2, Gm4744, Nub1, Uvssa,
Fbxo10, Lrfn3, Ablim2, Kcnmb2, Six4, Aqp12, Rbpjl, Cela3b, Alkbh5, Cpt1a, Golgb1, Fbxl20, Dnajb2, Prkacb, Spink1, Cckar, 1700010I14Rik, Cfap96, Grb7, Ankzf1, Fbxl16, Reg1, Prrt1, Rabac1, Hnf1b,
Kdsr, Mark4, Tmem8b, Dgke, Klhl12, Galnt7, Sowaha, Flii, Ap3m2, Rrm2b, Habp2, Pnliprp1, Prss3, Zfp869, Rasgrf1, Lrp10, Rbm12b2, Pgrmc1, Traf3, Rai2, Nrxn1, P4ha2, Rapgefl1, Akain1, Samd13,
Chrnb2, Zfp781b, Slc39a5, Ntn1, Plekhg3, Orc4, Ufl1, Vps37a, Amy2a5, Furin, Gabarapl1, Tafa5, Tigd2, Rasef, Cnnm2, Nap1l5, Ctrc, Pip5k1b, Sowahc, Nkx2-2, Bmp3, Wnk2, Zfp641, Gm7336, Gramd4,
Zfp329, Xk, Irs2, Kdm5b, Ptf1a, Ces1e, Prr15l, Clu, Cel, Dzank1, Acvr2a, Hcn2, Spp1, Sgpp1, Iqsec2, Mfap1a, Il7r, Rhpn2, Grhl2, Clk4, Fxyd3, Zmym6, Cldn8, Srsf5, Cpa2, Acot2,
Bbs12, Fmnl2, Ptch1, Rpl9-ps6, Cox6c2, Klf15, Sgsm1, Ffar2, Slc38a3, Vamp4, Rxra, Prss3b, Clk1, Glb1l2, Chpf, Aldoa, Urah, Gm10705, Pgghg, Bcl9, Onecut1, Inppl1, Dedd2, Tmem125, Nav2,
Rhbdd2, Gas2l1, Fmo2, Ctrb1, Mfap1b, Wwc1, Gjb1, Pbx3, Eeig1, Aqp8, Klk1, Ssh1, Copz2, Peli3, Narf, Foxk1, Shroom3, Duox2, Zdhhc1, Reg2, Tctn3, Elac1, Zdhhc2, Klk1b3

Down-regulated or lower (250):
Tex52, Sh3tc1, Tcim, Pcdh19, Acot5, Abcc9, Clec1a, Lrp4, Ephb4, Dok4, Afap1l1, Dkk2, AU021092, Apc2, Kdr, Pdgfb, Dpysl3, Cd33, Rapgef3, Ifitm3, Ifi206, Ifi203, Prkch, Bdkrb2, Adamts7,
Slc43a3, Tril, Zfp979, Mmp13, Gja5, Clec9a, Icam2, Iigp1, Nos3, Epas1, Cdc42ep2, Phf11d, Gm21795, Adgrl2, Shroom4, Gimap5, Ptprb, Sorbs3, Lama3, Crispld1, Gimap9, Sertm1, Ephb1, Gimap6, Klhl4,
Id3, Flt1, Gm9761, Exoc3l2, Chrm2, Gbp9, Adgrl4, Prn, Sh2d3c, Syndig1, Crip2, Cdh19, Bglap3, Mndal, Pcdh12, Rasgrp3, Clec14a, Dysf, Ly6c1, Cd209c, Cd300lg, Dab2, Gja1, Cdc42ep1, Abca9,
Plxnd1, Clca2, Or2y7, Dchs1, Tgfbr2, Erg, Adcy4, Robo4, Gm13988, Tek, Emp1, Trib2, Hecw2, Tmem88, P2ry13, Adam12, Idi1, Adgre1, Arap3, Col13a1, Acvrl1, Ifi203-ps, Fscn1, Adgrf5, Gm21840,
Grm8, Pecam1, Enpp6, Zfp366, Arhgap27, Mrc1, Ccm2l, Ramp3, Myct1, Arhgap18, Fdps, Eng, Plpp3, Slc39a8, Spry4, Pira2-ps2, Gata2, Rgcc, Wwtr1, Piezo2, Stmn4, She, Ces2e, Endou, Emcn,
Gys2, Esm1, Aplnr, Apln, Lrrc3b, Dusp6, Gimap8, Rftn2, Igfbp3, Clec4a2, Fam167b, Unc45b, Steap4, Mbl2, Fzd4, Pcdhb6, Nxpe2, Glra3, Tspan12, Bcat1, Nid2, Sox18, Gm21757, Adgre5, Id1,
4933427I04Rik, Ace, Psat1, Gm5620, Ldb2, Cavin2, Sema7a, F2rl3, Arhgef15, Calcrl, Slc6a20a, Trim30d, Notch4, St8sia6, Efna1, BC028528, C130074G19Rik, Plekhg1, Gpihbp1, Zcchc24, Ppia, Cd93, Klf2, Tal1, Ets1,
Pik3cg, Kcne3, Bank1, Mmrn2, Vwa2, Gm21848, Egfl7, Gmnc, Myzap, Pycr1, Sh3tc2, Tie1, Epha2, Lepr, Trim16, Clic5, Tspan18, Ecscr, Meox1, Hey1, Ccnd1, Hspg2, Nrp1, Mdfi, Gm12693,
Jcad, Rpl3-ps1, Nrp2, Rai14, Gm10693, Tbxa2r, Gng11, Tmem204, Cyyr1, Aldh5a1, Flt4, Itpripl2, Micall2, Ushbp1, Maf, Timp3, Ifit3, Plvap, Tm4sf1, Lama4, Col6a3, Msn, Fgd5, Kank3, Pik3r6,
Cdh5, Prnd, Trim30a, Jph4, Col15a1, Prr5l, Podxl, Sox7, Kcng2, Sema3f, Gpr4, Rgs14, Nos2, Slfn5, Ccnb3, Adamts13, Gimap4, Btnl9, Hpgd, Hmgn2-ps1, Cd34, Il2rg, Dynlt1f, Vwa1, Ehd4
